Gene list: BRD-K82561139_-666_HEPG2_6.0_h_10.0_um
Species: Homo sapiens
Database: Harmonizome dataset LINCS L1000 CMAP Signatures of Differentially Expressed Genes for Small Molecules
Set type: small molecule perturbation
Association: gene-small molecule associations by differential expression of gene following small molecule perturbation
Measurement: gene expression by L1000 assay

Increased expression (33):
1060P11.3 ABCC4 APBB2 CAPN2 CSTA DUOX2 EFEMP1 GABRP GSDME GUCY1B1 GULP1 HSPA1A LDOC1 MAFF MECOM MYOF NEB P3H2 PDE4B PDGFRL PNKP PRKAR2B PRKCH SCGB2A2 SPON2
SUSD4 TBC1D9 TFAP2A TPM2 TWIST1 UGP2 VTCN1 WNT5A

Decreased expression (33):
AGT, APOE, AQP3, ATP5F1E, ATP5IF1, CD24, CLIC4, COX5A, CXCL12, CXCL14, CYFIP2, ELP1, GNAS, GPX3, GREM1, HLA-B, HNRNPH1, HSPD1, IGL, IGLL3P, MAP7, NEBL, PCSK1, PRDX2, RNF167,
RPS26, S100P, SEPTIN9, SERPINE2, STOM, STX1A, TNC, ZDHHC11
